Organism: Homo sapiens
Source: Enrichr library HDSigDB Human 2021
Set type: gene signatures collected for Huntington's disease research
Resource: https://www.hdinhd.org/

Genes (1078):
C2CD3, ADAMDEC1, CLEC2D, TAS2R33, REXO5, ANKRD61, NFIC, CTSL, ENC1, PDXP, GVINP1, MSH5, NUF2, SLC16A2, PTGS1, ZC3H12D, CKAP2, BUB1B, BHLHE40, SH3PXD2B, CEP128, CMIP, DSG3, MRAP2, HTRA1,
PLCXD2, DDIAS, MAPK13, ETV4, EN1, ZCCHC14, CDR1, GRIP2, ORC6, H1-1, ZGRF1, ESCO2, FOSL1, SLC39A8, RUBCNL, ZNF367, TAS2R36, PRR12, GINS2, CLMN, AKR7A3, DBF4, RGS8, EDNRB, ABHD2,
CHAF1B, CPAP, CDC25A, STXBP5L, PGAM4, ULBP1, HCFC1, RAB40AL, MALL, TIMP3, BAIAP2L2, LMNB1, DNAH6, IL21R, MAN1A1, MCM5, ACSM5, ANLN, PTGDS, MT-CO3, TLCD4, TCN2, CSRNP3, SUV39H1, SMYD3,
DCBLD2, DCAF4L2, OIP5, TDRKH, CTSV, PPM1L, NEURL1B, HYAL1, STOX1, NHSL1, CXCL6, PODXL, ITGA2, TAS2R20, ALK, ARL4C, CBX5, FAM110A, KPNA2, HTR2A, ETV5, VEGFB, SEMA3E, CNTN1, CRISPLD1,
P2RX7, SYT7, CYP7B1, ADRB2, KIF20B, TSPAN33, SLC31A2, ATF7, CAVIN4, MCM8, SVIL, GINS1, SLC7A8, SLC38A12, ELOVL3, RUMY3, DCAF4L1, TMC3, RAD54L, MMP9, NSG1, PLPP4, MICOS10-NBL1, RBPJ, CDK2,
CITED1, PCLAF, GLI3, LENEP, RMI2, CKS1B, BCHE, CXCL2, RDH10, TMEM217B, AKR7A2, KIF2C, REEP4, CRYM, CENPE, ECT2, IGFBP2, POLQ, NUTM2D, TOPBP1, PCDHGC4, OR2A7, ABCB1, KCNA3, PTTG2,
SGO2, MAFB, SAMD4B, IFI27, POLA1, MNS1, MPZL3, DRAXIN, CENPA, NCAPH, MXD3, MT-ND4L, PLBD2, RAB3IP, NCAPG2, EFR3B, CPEB1, ASPA, MDGA1, NEMP1, CAMK1D, AKR1C4, ASTN1, TMEM158, FANCD2,
FABP3, MMP1, KNSTRN, PCDHGC5, WRAP53, SCG5, DYNLT2, SLC43A3, EPB41L4A, NIM1K, ARHGAP11A, HJURP, RPL39L, WDR62, PRPS1, MREG, PBK, WDFY4, RANGAP1, COL13A1, TNFAIP3, ART3, TC2N, PRRX1, CDCP1,
FOXM1, DHFR2, ATAD2, SCPEP1, PLXDC2, RAB40A, APOBEC3B, TMEM150C, PRR11, DSCC1, ARHGEF26, CNNM1, CDKN3, ALOX12, OAS1, TNC, INSYN2A, HKDC1, SOST, POGLUT3, LRP8, KIF4B, GINS4, TMEM176A, ASPM,
MMP10, PLXDC1, LVRN, PRRG4, RNF26, SLC22A1, GPR82, MDC1, RND3, AUTS2, THBS4, PDK3, RFC2, CCL28, RELT, DLG2, FANCA, EVI2B, IL4I1, APOBEC3G, LIMK1, SLA2, NUTM2G, KIFC1, CLEC1B,
KIF11, ULBP3, NCOA6, FGF12, ATAD5, CGNL1, TEDC2, NAALAD2, TUBG1, KCNJ15, ARHGAP19, E2F8, FLG2, TFPI2, NCAPD3, ALDH1A3, ZBTB7C, CCND1, RPTN, XPNPEP2, PHYHIPL, MTFR2, KL, HOXC5, AKR7L,
BLM, PCP4, SKA1, ARID1A, FRK, NCS1, CCNF, MILR1, RFC4, LYNX1-SLURP2, LRRTM2, LMO2, PLBD1, NPTX1, MARK1, E2F1, CIC, SNX29P2, MZT1, TLR1, PLAU, DMBT1, HSP90B2P, PSRC1, GAS7,
ANKRD6, SLC17A7, RAB17, ITGB3, L3MBTL4, PREX1, ENHO, PIMREG, CDC7, FGF18, B4GALT5, GCA, CKS2, NBL1, SERPINB2, RGS22, ITGB6, RASD1, CENPI, RACGAP1, SULT1B1, MT2A, GRM3, MGAT4A, FSD2,
RAB40B, NOSTRIN, FZD3, SPC24, PGAM1, HSPA12B, ZYG11A, CKAP2L, CEP55, PHACTR1, MYADML2, GPR137C, NKD2, POLR2J, PTHLH, FANCM, ADCY10, RUMY2, HLF, INCENP, TTR, GREM2, GADD45G, TNNI3K, HMGB3,
RNF144A, RGS3, LRRIQ1, CFAP54, ARSB, CCDC162P, TUBB, CALB2, OLFML2B, TUBA1B, LYNX1, GTSE1, BBOX1, CDH5, MEGF9, FAM180A, RADX, NR1D1, STON2, SRCAP, NKX3-2, CNOT3, MAOA, CCDC150, IL1RN,
BRI3BP, NCAPG, ZSWIM4, CDCA3, TEDC1, AEBP1, VAV3, KIF14, GSDMC, PARPBP, ELAPOR2, SMIM3, ASF1B, RIPOR1, APOD, KIF23, SKA3, RNY1, TRIM36, SDC1, MAP3K3, SHISAL1, TRIM9, FANCG, MMACHC,
AOC1, PLAT, RERE, FRMPD3, OSCAR, SLA, LRIG1, IKZF4, SPATA33, DHFR, MYOM3, SYCP3, SLC10A5, MASTL, MME, RENBP, EFHC2, PSMC3IP, MPZL1, GMNN, CIT, MAML3, DDI2, ENTPD3, SLC28A3,
E2F2, AKR1C3, RFX8, CCNB1, CHTF18, CENPP, CASP2, POLA2, PAQR5, BMPR1B, RTL9, CCNE2, SPAG5, CTSS, SGO1, ANKRD9, POLR2J3, CORO2B, TTK, ADH7, CSF1R, HELLS, GPR55, OLFM1, AIRN,
SPDYE4, RGS16, PTTG3P, DEPDC1, TAFA2, ERCC6L, CCN5, SLFN12, IL22RA1, APOBEC3F, MRPS6, NUTM2A, ENOX1, ENG, TMEM221, DSN1, FBXO43, DEPDC1B, KIAA1217, XRCC3, SAT1, TAS2R13, NOVA1, KIF21A, KDM4D,
WWC1, STMN1, ALX1, SNX29, BCL6B, TMEM97, LRRC32, PHKG1, NR3C2, CCDC200, ACSBG1, KCNJ13, CYP2G1P, MLANA, SHISA9, SERPINE2, SLFN12L, CD79B, LINC-PINT, CSF1, FAM184A, SLC26A2, HAUS6, BICDL2, GPER1,
MCM2, PLCXD3, HIPK2, AKR1C2, CPVL, CLCA2, KNTC1, HROB, SELENOP, STEAP1, SHCBP1, ZWILCH, AP1M1, PLK1, SOD2, MTUS1, FAM228A, MTCL2, SAPCD2, XRCC2, SULT1C2, AQP1, TMT1A, KANK4, ABCA1,
ESPL1, TIPE2, ADAMTS12, DDI1, SPC25, RARRES2, ORC1, MMP27, CENPN, ISM1, KREMEN1, DTL, DIAPH3, TSPAN1, DCAF12L1, HEG1, FSIP2, SMAD6, WDR90, GPR68, RANBP3L, IFNLR1, RRM2, MELK, DCLRE1B,
BCL2L12, SHMT1, CDCA2, DCAF4, CLEC12A, TMEM182, NECTIN4, CYP19A1, PLEKHM1, ZDHHC9, SLC6A17, SLC6A15, DLGAP5, A4GALT, CSGALNACT1, SLCO2A1, ZNF219, CYYR1, RAET1L, HMCN1, MND1, MMS22L, CDC20, NEK2, OSR1,
CDC25C, CENPW, KANK1, GREB1, RSAD2, CFH, TACC3, HAUS8, STMN2, PRIM1, ITPKB, KNL1, STAG3, EPDR1, RAET1E, CDCA4, GPR52, PCDHA5, UBE2T, MMP12, CD163, BHLHE22, SLC47A2, CPXM1, EAF2,
PNP, APOBEC3H, P4HA3, LMOD3, MAP7D2, PGF, SIT1, DCAF12L2, ENPP4, SLC40A1, POC1A, CYGB, AUNIP, CCDC87, SERPINA5, PRKAG3, CCNB2, AMPD3, AQP9, FAT2, KCNJ6, HOXB4, GPR18, PKMYT1, SLC29A1,
NUTM2B, KCNG2, CPE, TAS2R43, LIN9, NCAPD2, BRCA2, JADE2, TNFSF9, UBE2C, CENPH, NR6A1, PAQR4, EPHX1, HAO2, NDC1, GRM1, HRK, OSBP2, UBALD2, GPX3, SYN3, PCDHB4, TAS2R45, MTBP,
IFI27L1, RHEBL1, POLR2J2, RTN4RL2, ATL1, CENPU, PLK4, SLC12A1, TEKT3, PPFIA2, ZMIZ1, GHR, NDC80, ARAP2, CDS1, LRP4, SPDL1, CCIN, RORA, FAM3C, RIBC2, KDF1, RSPO3, HFM1, CNTN6,
EYA4, SIPA1L3, FBXO5, TNFSF10, TAS2R50, WDHD1, MCTP1, CACNA1G, SRPX2, FEN1, CIMIP2A, KDM4F, FAAP24, TPPP, OR1L8, HOXB3, PLXNB3, TROAP, TICRR, ACP7, TMEM236, DNAJC9, BRINP2, CEP72, MYBL2,
MAK, MAD2L1, EIF4EBP2, ADCY8, KCNQ3, SLC35E3, RRAGD, MMD, SFT2D2, FOLR2, ABCB4, CXCL1, AFAP1L1, NTN1, SLC7A2, EDA, HSP90B1, ZNF880, FRRS1L, ADCYAP1R1, PARP8, SPRY2, ITPR3, DNMT3B, GCNT3,
C3, TUBB3, TYMS, RAET1G, REPS2, CCNA2, IQGAP3, CENPM, LNX1, STEAP1B, DOCK4, ABCD2, CEP152, JCAD, UBE2S, ZWINT, EGFR, HASPIN, KIF18B, ZNF474, RFWD3, MMP3, CNIH3, IFI27L2, ANK2,
CARMIL2, SERPIND1, MCM4, IL13RA2, BRCA1, CASP12, HYLS1, SLC2A5, PROX2, ITGA9, GPR22, HEPHL1, FYB2, CXCL5, AK4, SMC2, GPR19, CREB3L2, WDR76, CDCA8, ADAM22, GINS3, ALDH1A2, IL31RA, EME1,
MFAP4, TCAM1P, TAS2R19, MIS18A, FAM124A, PLEKHH1, SPA17, LARGE1, DDX39A, NPAS2, KIF20A, ESR1, PTTG1, RAD51, KRT81, MMP8, MAF, ANGPTL4, MBP, CDCA5, TPH1, OAS2, CDK1, MKI67, CTSK,
PDSS1, KIF22, HMMR, FANCI, SCG2, TRAIP, MARCHF3, ANPEP, CENPK, CCL8, ADH4, MINAR1, PPP1R9A, CD14, SLC4A10, CDC45, ATP8B4, CCDC15, GAS2L3, TSPAN13, PROS1, NPAS1, NUSAP1, RUMY4, NAGS,
TOP2A, MLXIP, TGFBR2, LPXN, CCDC77, SACK1D, CLIC5, IRAK1, MOB3B, SNX10, KLB, SLC35F2, RTN1, KCNMB2, FOLR3, GPNMB, ITPRIPL1, AURKB, CXCL3, APOBEC3D, PDE1B, WDR88, SOD3, PDGFRL, EXPH5,
CABLES2, CP, SLC5A9, RAD9B, FPGT-TNNI3K, CMPK2, KIAA0586, PPARGC1B, MCM3, FBXO48, CELF2, NFIB, RBL1, UNC5C, HS3ST5, OR2A4, RFC3, ST8SIA4, BIRC5, ZNF750, AK4P3, CPNE4, MED12L, RNFT2, BUB1,
TMEM176B, NEIL3, TLR6, ERVFRD-1, MAOB, KDM4E, RAD51AP1, TAS2R31, B4GALT6, CARD6, LHFPL2, LGI2, ENTPD7, PCDHA1, RNASEH2A, POLE, RNF152, CCDC138, ADGRG1, GDNF, ACADL, ZNF704, GPR3, AKAP3, TIMELESS,
LIG1, TIMP4, SLC6A7, ITGB5, ARHGAP1, FOXP2, CLN6, VRK1, RGL1, CENPF, RECQL4, CPB1, MFRP, DSG2, SYNPO2L, TIPE3, LMNB2, CASTOR3P, HOXB6, KIF4A, CLEC1A, RAD54B, ATRNL1, FGD5, CLSPN,
AMDHD1, IL16, ADAM21, TMEM217, NUP50, SVEP1, KIF18A, C2, ANKS1B, CCDC18, THBD, APLN, AKR1C1, PIK3IP1, KCNC4, GEN1, TMEM255B, ARHGEF39, PRC1, CASTOR2, GAL, GPC3, CEP295NL, MSANTD3-TMEFF1, DNMT1,
DCLK1, BCL2L15, JAM2, H2AX, FAM216B, COL17A1, CLEC12B, CLGN, NUTM2E, SPON1, TSPAN11, GPRIN1, CHAF1A, BORA, FBLN1, IGSF6, NAV2, AGT, SLC22A23, CYP26B1, UHRF1, NCF2, SMOC1, TEC, POU2F2,
TONSL, ESM1, PTGES, DDIT4L, SIRPA, CENPO, SLC9A1, CCN4, DDX43, PDPN, SLC36A1, SLIT3, MCM10, RNF24, ADAMTS17, CIP2A, SAP130, FMOD, FHIT, PLEKHG1, TMEFF1, TBX20, TTPA, POU5F2, RETREG1,
KDR, RAB43, STEAP2, ULBP2, NEAT1, DUSP6, PLA2G4A, RHBDL2, STIL, NHSL3, PLA2G5, POLE2, SCD, RUMY1, KMT2D, TUBA1C, CLIC6, FRRS1, SLC47A1, RFPL4B, PTPRE, PPL, ADCY1, CDT1, SCAMP4,
CCL2, KREMEN2, IRX6, TAS2R46, PRUNE2, ADTRP, CFD, IL33R, TPRG1, SSH2, ABCA13, MMP2, FASN, CCL5, MAB21L3, CCBE1, CKMT2, KIF24, AURKA, PASK, TDO2, TNFAIP6, MCM7, KCTD12, TCF19,
TRIP13, VWCE, PMEPA1, KIF15, NINJ2, H2BC5, CD36, STRIP2, NUTM2F, E2F7, TUBB4B, SERPING1, DAB2IP, ARL6IP1, ZNF652, LRRC4, PROX1, EXO1, CENPL, MT1X, CDON, HOXC8, PURG, HOXB5, CDC6,
TAS2R30, STC1, TPX2

Gene list: Up-regulated Genes In Friedreich Ataxia Vs Control Fibroblasts GSE104288
Study: GSE104288
